CRCGN010_HEPG2_24H:N21
Homo sapiens, Harmonizome dataset Carcinogenome Chemical Perturbation Carcinogenicity Signatures

5,7-dichloro-4-(4-fluorophenoxy)quinoline 5.35 um perturbation at 24 h in HEPG2 (Carcinogenome)

Set type: small molecule perturbation
Association: gene-small molecule perturbation associations by differential expression of gene following small molecule perturbation
Measurement: gene expression by L1000 assay

Increased expression (29):
- MLLT11 (MLLT11 transcription factor 7 cofactor)
- NR1H2 (nuclear receptor subfamily 1 group H member 2)
- CHMP6 (charged multivesicular body protein 6)
- NOTCH1 (notch receptor 1)
- LCN2 (lipocalin 2)
- TIAM1 (TIAM Rac1 associated GEF 1)
- NMU (neuromedin U)
- CYCS (cytochrome c, somatic)
- EAPP (E2F associated phosphoprotein)
- CHN1 (chimerin 1)
- HLA-DMA (major histocompatibility complex, class II, DM alpha)
- SLC75A1 (solute carrier family 75 member 1)
- ABCC5 (ATP binding cassette subfamily C member 5)
- UFM1 (ubiquitin fold modifier 1)
- HSPA8 (heat shock protein family A (Hsp70) member 8)
- PPARG (peroxisome proliferator activated receptor gamma)
- IDE (insulin degrading enzyme)
- MYLK (myosin light chain kinase)
- CLPX (caseinolytic mitochondrial matrix peptidase chaperone subunit X)
- CNPY3 (canopy FGF signaling regulator 3)
- PLSCR3 (phospholipid scramblase 3)
- BIRC2 (baculoviral IAP repeat containing 2)
- LPAR2 (lysophosphatidic acid receptor 2)
- DYRK3 (dual specificity tyrosine phosphorylation regulated kinase 3)
- MAPKAPK2 (MAPK activated protein kinase 2)
- CRYZ (crystallin zeta)
- SQOR (sulfide quinone oxidoreductase)
- SLC20A1 (solute carrier family 20 member 1)
- KIFBP (kinesin family binding protein)

Decreased expression (29):
ZNF586, CDKN1B, ST6GALNAC2, HERPUD1, LDHD, TSPAN4, CDC20, FGFR4, TCTN1, ACAA1, PKIG, BLCAP, IARS2, PEG10, KIF14, MAPK13, RPL39L, OXA1L, RRP12, TLR4, PLEKHJ1, ALDH1A1, LOC124907782, NRIP1, SNX11,
CHIC2, ASAH1, KDM3A, MAGEA8
